BRD-K10207760_-666_MCF7_6.0_h_10.0_um
Homo sapiens, Harmonizome dataset LINCS L1000 CMAP Signatures of Differentially Expressed Genes for Small Molecules

Set type: small molecule perturbation
Association: gene-small molecule associations by differential expression of gene following small molecule perturbation
Measurement: gene expression by L1000 assay

Increased expression (46):
- DHCR24 (24-dehydrocholesterol reductase)
- LYZ (lysozyme)
- HMGCS1 (3-hydroxy-3-methylglutaryl-CoA synthase 1)
- DUSP5 (dual specificity phosphatase 5)
- GFPT1 (glutamine--fructose-6-phosphate transaminase 1)
- PIP (prolactin induced protein)
- LDLR (low density lipoprotein receptor)
- SLC2A6 (solute carrier family 2 member 6)
- NSDHL (NAD(P) dependent 3-beta-hydroxysteroid dehydrogenase NSDHL)
- DHCR7 (7-dehydrocholesterol reductase)
- ZNF394 (zinc finger protein 394)
- ANKRD10 (ankyrin repeat domain 10)
- HMGCR (3-hydroxy-3-methylglutaryl-CoA reductase)
- IRS2 (insulin receptor substrate 2)
- TMEM45A (transmembrane protein 45A)
- GDF15 (growth differentiation factor 15)
- DPYSL3 (dihydropyrimidinase like 3)
- KDELR3 (KDEL endoplasmic reticulum protein retention receptor 3)
- PTGER4 (prostaglandin E receptor 4)
- DUSP4 (dual specificity phosphatase 4)
- INSIG1 (insulin induced gene 1)
- KDM3A (lysine demethylase 3A)
- MSMO1 (methylsterol monooxygenase 1)
- FHL1 (four and a half LIM domains 1)
- SOX9 (SRY-box transcription factor 9)
- G0S2 (G0/G1 switch 2)
- RGS1 (regulator of G protein signaling 1)
- YPEL5 (yippee like 5)
- MAFF (MAF bZIP transcription factor F)
- BHLHE40 (basic helix-loop-helix family member e40)
- FADS1 (fatty acid desaturase 1)
- CYP51A1 (cytochrome P450 family 51 subfamily A member 1)
- SQLE (squalene epoxidase)
- SCD (stearoyl-CoA desaturase)
- SOD2 (superoxide dismutase 2)
- AKAP12 (A-kinase anchoring protein 12)
- JUNB (JunB proto-oncogene, AP-1 transcription factor subunit)
- DDIT4 (DNA damage inducible transcript 4)
- TFAP2B (transcription factor AP-2 beta)
- IDI1 (isopentenyl-diphosphate delta isomerase 1)
- ACSL3 (acyl-CoA synthetase long chain family member 3)
- RARRES1 (retinoic acid receptor responder 1)
- FDPS (farnesyl diphosphate synthase)
- TNFAIP3 (TNF alpha induced protein 3)
- CTSZ (cathepsin Z)
- CAMSAP2 (calmodulin regulated spectrin associated protein family member 2)

Decreased expression (12):
GJA1, HPRT1, SELENOP, CDKN2A, CD24, EXOSC4, NAT1, DKK1, CHMP4A, BBOX1, EVL, COL4A5
